# Cell-essential genes in TC-32

Organism: Homo sapiens
Source: BioGRID ORCS
Library: GECKO v2 (CRISPRn, knockout, Cas9)
Format: Pool, negative selection
Genes scored: 17627
Analysis: CERES
Hit criterion: Score.2 (FDR) < 0.05
Study: Aguirre AJ (2016), PMID 27260156

The 33 cell line GeCKOv2 dataset from PMID:27260156 was re-analysed using the CERES method in PMID:29083409 and this CERES dataset was loaded into ORCS. To identify gene hits at an FDR < 0.05, ORCS estimated FDRs for the CERES GeCKOv2 dataset using customized gold-standard positive and negative sets of genes. The custom positive set included genes essential in at least 90% of cell lines in both the CERES Avana dataset (PMID:29083409) and the 10 cell lines included in Bertomeu et al. (PMID:29038160). The custom negative set included genes essential in zero cell lines from one of the two datasets and in <=10% of the other dataset. Genes scoring among the top 1,500 in >10% and at least two cell lines in either of the following three studies were further filtered from the negative set: PMID:27260156, PMID:27760321, PMID:28162770.

Hits (1671):
BUD31, ISY1, AFM, CCNA2, SFPQ, NOP16, UBE2I, SPATA31A7, RPS19, LONP1, KPNB1, CLEC18C, SF3B1, RPL38, POLR3A, POLR2D, SMU1, TNFRSF13C, CTDP1, ZFP82, GBGT1, ATP6V0C, CTAGE8, RPLP0, MYC,
PTPMT1, SNRPD1, RPL32, ALDOA, RPL18, PRPF19, NELFB, RPL3, NFS1, POLR2C, FBL, AFG2A, CCT4, EIF6, AK6, RMP64, RPL9, RPL13A, PLK1, PCNA, DBR1, PSMB5, DTYMK, BRF1, CPSF2,
WDR59, EIF2B2, WDR82, GAPDH, CIAO2B, RPL37A, IMP4, DARS1, PES1, PRPF38B, METTL1, TCP1, NOP58, LIN37, POLR2E, DHX15, MAD2L1, SF1, PSMB4, CDC23, UBL5, POLE2, RFC5, ECD, SPC24,
GOLGA8N, RPL34, SART3, HNRNPU, POLR1H, UBE2N, LSM2, CDC16, DROSHA, MED30, NUTF2, WDR43, NLE1, EIF3I, MDM2, GEMIN5, DUT, CCT8, PMPCA, RPS13, BIRC5, RAD9A, PPP4C, NUP93, ARMC7,
RPL37, TP53RK, LSM11, HARS1, CDC45, RAN, RPS11, NUP35, DHDDS, WDR33, RNPS1, RBM39, DNM2, IARS1, TRMT5, GTF3C1, POLR3H, PSMA6, DDX41, RPL23, RACK1, AGAP6, RSL1D1, RPL12, ANAPC2,
CHEK1, RPL36, RPA1, CEP97, TUBGCP4, CENPW, HAUS3, TICRR, SNRPA1, SMC4, AGAP5, NOP2, TAF8, AASDHPPT, SBNO1, WDR12, NUP85, BCAS2, GTF3C4, RPL6, XAB2, SMC2, CHMP2A, HINFP, IPO13,
SF3B5, RPS28, GPX4, PDRG1, PSMD12, CPSF3, RPS18, SRSF3, EIF3D, VPS25, HUS1, EFL1, RPF2, GNB1L, PGAM1, NIPBL, GMPPB, RPL15, SRSF10, LSM7, RBX1, TPX2, MED21, NCAPG2, TOMM22,
ASH2L, TBC1D3F, NRF1, POLR2L, CRCP, RBM14, TRAPPC8, PAK1IP1, NPLOC4, RPP14, DDX49, MAX, POLR1E, CDC27, SKP1, AURKA, NPAT, ERH, GTPBP4, SF3B4, PSMB7, VCP, ANAPC4, RRP9, TRMT112,
RMP24, NAA25, THAP11, TAF1B, ORC1, PABPN1, CDC20, HAUS1, PRIM1, CDC7, HSPA8, HSCB, PSMA5, ELP6, RPS5, HAUS4, NOP56, RPL31, WDR74, GFER, PDCD2, PCBP2, ABT1, MED8, PSMD7,
RPL4, RPS15A, VPS28, ST20-MTHFS, RPL24, INTS8, ATP6V1B2, ECT2, RAE1, NDOR1, DDX21, RPL27A, ACTR6, UTP18, SMC6, E4F1, EWSR1, PFDN6, RFC3, CUL2, POLR1F, ARIH1, LARS2, NMD3, RSL24D1,
KNL1, TUBE1, PSMB1, PTMA, EXOSC2, PABPC1, SNRPC, TINF2, GINS1, NCAPG, RRP36, UPF1, RPA2, SMNDC1, RPS24, SNRNP25, EXOSC8, ISG20L2, SRSF7, POLR1C, NUCLEOLIN, PHAX, MRPL18, CCT2, UQCRQ,
CDIN1, NAA30, RPL30, SUDS3, SNRPF, POLR3K, AP2S1, MRPS21, USPL1, NOB1, DDX20, SKA1, EIF2B4, NFYC, WDR3, ORC6, RPP38, PSMB3, BARD1, METTL14, DDX27, HMGCS1, IARS2, DHX8, TRAPPC1,
PPIL1, RPL11, FURIN, RNMT, NOM1, TSR1, RPS3, NDUFS5, ATP6V0D1, CSTF1, GLE1, GINS3, RIF1, MTOR, HNRNPH1, DIMT1, PCDHGA4, FNTB, NOP10, ERCC3, RPA3, USP7, MRPL39, EXOSC10, RPS29,
PEDS1, DAD1, PPAN, RPS20, POLR3B, UQCRC1, ELOA3BP, RRM2, PCID2, FARSA, SMARCA5, SNRPD3, PRPF8, NOL6, RANBP1, KANSL2, EIF2B5, RBBP6, NIP7, SRSF1, KIF23, SHQ1, IMP3, RBM25, SOD2,
VPS33A, HYPK, TUBB, TMA16, RIOK1, PSTK, RCC1, SPDL1, MRPS24, TONSL, RAD51, MARS2, RBBP4, SSU72, PCF11, YARS1, VMA12, SCD, RABGGTB, GRPEL1, HYOU1, MCM3AP, COPB2, XPO5, GNL2,
SNRPG, U2AF2, PPM1D, BUB3, RPS10, PFDN5, NAA20, MAD2L2, CIAO1, SNUPN, WDR75, NOP14, PA2G4, MIS12, SRSF2, HNRNPK, FARSB, EXOC7, NSMCE3, INTS2, MFAP1, RANGAP1, EIF1, HEATR1, UFD1,
SEC61A1, PTPN23, SRSF6, CKAP5, COASY, CHAF1B, NCBP1, DNAJA3, HNRNPC, OSGEP, SLC7A6OS, ARFRP1, ATP2A2, TTF1, WDHD1, DBF4, UTP20, TSEN54, GTF2A2, RRAGA, TUBG1, RPL18A, IL1B, PSMD1, SNU13,
PSMD14, COMMD3, HSPA5, LIG4, SEH1L, CENPE, DMAP1, EXOC8, RTF1, GOSR2, PPP1R10, WDR70, NAE1, UBA2, DHX9, RPS21, GAR1, NUS1, PHB2, RPS16, U2AF1, ZNF830, RUVBL1, GABPA, COPA,
ALG2, ARL2, SNW1, PMPCB, MIOS, SNRNP27, XRCC6, SUPT6H, KIF11, RUVBL2, MRPL53, CTCF, ANAPC5, CDT1, INCENP, RPS8, ATP5F1A, LRR1, SLC25A28, POTEG, BORA, UBE2M, ZNF84, DDX56, STT3A,
DPAGT1, SS18L2, POLR1B, YEATS4, RPS26, GPN3, RPL7A, TSR3, NPIPA5, CDK1, UBE2K, SREK1, PSMC4, URB1, DHX33, TBL3, MED19, SACM1L, PPP1CB, COPB1, EIF2S1, PSMD8, YKT6, EIF3B, POLD2,
CAPZB, ELOF1, ATP5PB, SRSF11, GPATCH4, SPC25, NELFCD, CHMP6, ENO1, PRPF6, LTV1, PPM1G, POP5, PFDN2, WDR7, UTP3, MRPL57, RAB10, XRCC2, RPL19, H3-3B, PRPF38A, SARS1, PHF12, ACTL6A,
CARS2, YARS2, SOHLH2, CSNK1A1, RPL13, NDUFB10, CMPK1, COPS4, CENPM, SMC3, COG3, TRAPPC3, MED17, EIF5, TSG101, CSTF3, EBNA1BP2, NOL8, SRRM2, RFC4, NARS2, WDR1, AHCY, NXF1, PSMA7,
PRMT1, SRP54, MED7, PIGW, GTF3C3, THAP12, TIMM29, EED, RPL7, DNLZ, YPEL5, ARPC4, REV3L, CDK2, PRPF4, ACTR3, POLR2K, RPAP2, DHX36, RPL29, UNC50, SNAP23, FXN, NUP54, SEC61B,
RTCB, SYMPK, CTNNBL1, PHB1, DDX42, COA7, MED11, DHPS, RPLP2, NUP153, NAA50, VPS4A, LSM8, RPL35, EIF3A, VMA22, POLR3E, RPL27, RPL35A, CTU1, UBA3, WASF2, NOL11, HSPE1-MOB4, RRM1,
SART1, RPL26, BUB1B, VEZT, EIF4E, BRAT1, TUT1, EMC6, EXOSC1, ATP5ME, GNL3, VRK1, CDCA8, DDX59, HNRNPL, PRPF31, HOXC9, EMC1, CDC123, DIS3, FEN1, FPGS, SYS1, PRELID3B, RPS23,
TBCC, KIRREL2, MARCHF5, POLD3, CCDC59, DDX10, KARS1, CCNH, RPP21, LTO1, TRIP13, SNRNP35, CABIN1, TRIR, CDIPT, STX18, COG1, GTF2H3, MCM7, MCM4, TRIM28, LARS1, PRPF39, NDC80, CENATAC,
TICAM2, MED9, IPO5, SENP6, EIF4G2, PSMG4, POP7, SMC5, NIFK, PRPF40A, UBA52, PSMD2, TEDC1, SRP19, SOD1, KAT8, NAF1, POLE4, TEFM, METTL16, PPWD1, TXNL4A, INTS6, FTSJ3, EEF1B2,
FDX2, PCBP1, CMTR1, DNAAF10, H4C15, QARS1, PFN1, YBX1, BRD4, XRN1, VPS13D, CCSER1, SRPRA, THAP1, ATP5F1B, CPSF6, COQ2, SNIP1, POLE3, MRPL44, UTP25, MSTO1, BCL2, MCM5, WDR18,
COG4, VARS1, TOMM20, TOP2A, ATP13A1, MRPL42, TUBA1B, TADA3, CENPL, BDP1, RPS27, MDN1, MCM2, CFAP298, WDR46, KRR1, IDI1, SRRT, HSP90B1, LETM1, VHL, TRAPPC4, RPS14, POLR2B, PSMA3,
CHORDC1, RAD21, TRAIP, SPG21, GFM1, SNRNP40, ZNF574, MRPL36, ATP6V1H, TUBGCP3, TRIAP1, AIRIM, OGA, PPP1R12A, ERBB4, BRI3, COPS3, DDX24, HMGA1, GJB2, SLC25A3, MED4, MDC1, VMP1, DCAF13,
YY1, RPS12, ZMAT5, HAUS8, NSMCE1, CDK9, MCM6, ANKRD42, FOXM1, SF3A3, GPN2, MRPS18C, NUTM2A, EPX, ELOB, RNGTT, RPAIN, GRWD1, POLE, PSMC3, PNO1, PNKP, LAMTOR3, PPP2CA, ELP2,
SAP30BP, NUP62, SEC61G, GPS1, POLD1, MRPS6, TPI1, HS6ST1, MRPS30, ELL, MRPL40, DONSON, TNPO3, CWF19L2, MRPS31, TBP, TUBB4B, ELP1, WARS2, DOLK, AURKB, EIF4A3, DAP3, PPP2R1A, REX1BD,
CAD, PSMG1, DCTN5, MIS18A, PTPA, NEDD8, RPN1, NDUFAF3, PAPOLA, UROD, EXOSC5, C11orf58, COPS6, NEDD1, CNPY2, NSMCE2, HTRA2, SRP9, NDUFA13, SPCS3, RBBP5, OLA1, EIF2B3, POLR2I, PYROXD1,
H2AZ1, HJURP, ATP5MF-PTCD1, CDC5L, LSM4, ACTR2, SIN3A, RPUSD4, NCAPH, ZNF705G, NUDT4, CEBPZ, RPN2, CCNC, PPP4R2, SUPT16H, ZSWIM8, FBXO5, MRPL23, DDX46, GTF3C5, NUF2, PSMB2, SNRNP70, RPS25,
TEDC2, SP2, RRP1, PDCL3, HECTD1, RTKN2, N4BP2, MTRNR2L3, ZCCHC9, YEATS2, PIM3, USP17L5, TLCD1, MED31, SNAPC2, SMARCB1, WDR77, NPM1, NUDT17, MCM3, CDK12, GSPT1, PCDHA1, DYNLRB1, ABCE1,
CDAN1, CNOT2, SASS6, MED20, MEPCE, RPL8, H3C3, NOC4L, NUBP1, USP39, LITAF, MED10, NUDT21, BANF1, OIP5, RRP15, PSMA4, POTEF, FZD8, SETD1A, EXOSC7, WDR83, ACSL3, ISCA2, GTF3C6,
FDX1, DYNC1I2, GARS1, ELP5, H2AC13, UBA5, GUK1, XRCC5, EXOSC3, CFAP20, NSF, RBM18, NAA15, RNF144B, SSRP1, USP5, RPL5, WRAP53, CDK4, DDX55, CRBN, EFNA3, H2AC12, NUDT16L1, ARPC3,
CCT5, NOL9, PSMA1, SP1, TSEN2, KMT2A, RPL36AL, PRAMEF14, LRRC2, TEKT2, DHX38, KRTAP9-2, NHLRC2, CWC22, C17orf58, COPE, CDC25B, EXOSC6, RBM14-RBM4, PIK3R2, TMED2, TARDBP, COX4I1, MTRNR2L1, UBB,
PPP1R15B, KANSL1, HOXA11, HEATR3, DDX5, FANCL, SUPV3L1, KTI12, MRPL10, LAMTOR5, DCTN3, ARID5B, NUBPL, RPF1, THG1L, SUPT4H1, NVL, COG6, CEP85, SRRM1, EPM2AIP1, GEMIN6, TRIM37, ACO2, CCDC12,
TAF12, YJU2B, VPS72, SLC39A10, EP400, SAP130, ARCN1, WDR4, NOL12, NDUFAF1, MAK16, PIGS, THOC3, EEFSEC, SCAP, RNF216, USP14, SUMO2, RFC1, DARS2, EIF4A1, SPOUT1, ZNHIT2, DDX17, TEN1,
EEF2, SGF29, SON, SNRPB, CITED2, ZFR, STIL, USB1, DNAJB13, BCAS3, DHFR, NDUFS8, RBM17, PWP2, TWNK, NUP107, MRPS28, ELMO2, KRAS, CARS1, NMT1, GNL1, NASP, COX6C, MED29,
AAMP, EIF2B1, PDCD2L, SRFBP1, POLRMT, TTI2, PSMC5, KIF2C, TAF5L, SKA3, MRPL21, GET3, DESI1, MASTL, SMAD4, CWC25, KIF18A, NELFA, NDUFAB1, IPO9, NHP2, TAX1BP3, CHD8, MRPS11, PRPF3,
TCOF1, ACTG1, TAF5, STX4, NUP155, NUP160, MRPL41, COQ4, RARS2, MLX, TOP1MT, GEMIN2, EHMT1, CA5A, TBCA, CSNK2B, RPLP1, MAT2A, NCBP2, PPIL2, IGFBPL1, MRPS25, WEE1, TAMM41, CSE1L,
PPP1R8, SH2B1, PIK3C3, CHMP7, SF3B6, P2RX7, PFDN1, NGDN, NFYB, UBE2D3, COPS2, POLR2H, PRP4K, RIOK2, WDR24, CEP192, CALHM2, EIF5B, FLCN, UBE2H, SAP18, GABPB2, ZNF665, STN1, MYBBP1A,
SCO2, UAP1, SFSWAP, GGPS1, NDUFAF5, CCDC169, TMEM258, MPV17L2, SNF8, CEP152, PDCD11, UTP4, VPS29, ATR, NOCT, TRNAU1AP, TAF10, ARPC2, SEM1, THOC5, MRPS16, PGS1, TRIM6-TRIM34, FARS2, ANAPC10,
OPN3, PKMYT1, FOXD4L4, RUMY1, SLC25A26, BMS1, DOCK7, BLM, CCND1, MRPS18B, PUM3, RPS7, VPS54, COX7A2, SDAD1, TPRKB, NUMA1, TSEN34, MATCAP1, COA3, PAXIP1, RPTOR, HASPIN, ATP6V0B, MRPL47,
HEMK2, DIDO1, SNRPD2, MTIF2, NDUFAF7, TIMMDC1, METTL5, RPL14, TFAM, ADPRS, TEX10, ATP1B3, RTF2, RPL7L1, WASHC2C, NAA38, GLMP, RTEL1, EIF3M, RPL28, NCBP3, KRTAP10-6, PLEKHG2, LAMTOR4, CINP,
ATF4, PNPO, RAD1, PSMC2, PROCA1, ESPL1, MGAT2, CEP295, TRMT6, EIF4G1, HID1, VARS2, CENPK, DDX6, OXCT2, PSMD6, MRPL38, METTL2B, THOC7, PDZK1, ZBED6, CHERP, E2F3, ICE1, CYP4X1,
NAPA, AFG2B, GTF2B, NDUFB6, DNAJB12, PLGLB1, SRSF4, RBM42, TIMM10, SNRNP200, MEP1B, GINS4, DDI2, RNF4, HOXD13, MED6, ANAPC15, ERCC2, UBR4, MTG2, MRPL12, STIP1, TFRC, MRPS23, CDC73,
TRAPPC11, RAB43, RNF26, SPRR2B, TMA7, CEP57, TUBD1, PTPN11, DCTN2, NDUFA5, HSPA9, RNASEH2B, TMX2, FNBP4, HNRNPF, SLC7A1, ASF1B, PSMC6, MYO1F, AP2M1, NDUFV1, ZFAND3, ORC5, MRGBP, DPH6,
CHTF8, H2AC20, GRAP, RPE, KIN, FUS, COA5, TAF13, ZNF839, MED15, VDAC2, POLR3C, MARCHF9, PPIH, GINS2, VPS51, FOXRED1, CTU2, CYP4B1, MRPS34, DLD, MZT1, WDR55, CDC25A, DDX52,
ATP6V1G1, ARSA, ALG14, PRPH2, SUCLG1, FDPS, CXCL17, NOTCH2NLA, ETF1, PRC1, NCAPD3, NUP43, ATP5PD, TANGO6, ZBTB17, SYTL1, PCYT1A, TRIM74, LIAS, CERS1, FOXC1, METAP1, TDP2, COPS8, HDAC2,
ATP5MGL, KRTAP10-11, USP17L13, BAG3, AKIRIN1, CRNKL1, MED26, H3C13, HAPSTR1, ALG1, SLC16A11, MED1, ZNF143, ATP5PO, ANAPC11, EAPP, DCPS, TRAM2, BET1, PUF60, AHCYL1, PCNX3, PCDHB3, PTTG1, RNF19A,
MRPL30, TIPIN, ADAMTSL4, SARNP, TUBGCP5, RAD18, IGF1R, UBE3D, ZNG1E, UTP15, COG2, KCNQ2, LIPT1, CCDC117, BANP, H4C11, CENPH, IK, NDUFA2, MRPL28, DYNC1H1, CYBRD1, SYNPO2L, TAF1C, ADO,
TCERG1, MYBL2, MTG1, DDX19B, METTL3, ADSL, EPS8L2, SEC62, STYX, INTS13, DIRAS3, AARS1, PPP2R3C, COX5A, EIF3J, CARD14, BTAF1, HSPA14, MARCHF3, LURAP1, RAB4A, UPK1A, DHX35, GET4, EIF3K,
BRCA1, IDH3A, PNN, RIC1, PREB, SNRNP48, FICD, SARS2, CIAO3, NPY4R, H2AC7, FAM229A, NDUFB4, FUT8, LCN12, GEMIN4, DR1, MESD, GTF3A, KCTD10, BSG, DDX39B, INTS15, CTSK, RAC1,
CLCNKA, IRS1, NARS1, CALR3, PKM, SCYL1, SEMA6B, PLPP1, ABCF1, ZXDC, FKBPL, ZMYND10, MRPL34, STRIP1, TPT1, LRP5, SDHD, FMC1-LUC7L2, LSM3, CHMP4C, PRDX1, CUEDC1, UQCR10, UBE2C, ADAT3,
WBP11, ALYREF, MAP2K3, CCRL2, MAP3K11, TAF3, NRDE2, DPY30, EEF1A2, NUP88, CPSF4, BMPR1B, ERBB3, BPNT1, INTS9, SDF2, LENG1, POLR2J, STRAP, SUPT7L, DHX16, SMPD3, RFWD3, STPG3, RPS3A,
COG8, PTBP2, FOXK2, TADA2A, MRPL46, SMARCD2, ACTR10, SGO1, DPH3, KCNQ4, GUF1, LGALS9B, ZRANB1, NUP133, KAT7, VCPKMT, CLDN9, TRA2B, PCSK7, PTPRM, UBE2Q1, LIG1, NDUFB9, TAF7, UNC45A,
SEC13, ATG9A, NDC1, HSPE1, PSPC1, CDC37, MRPS18A, GALR3, DCAF16, UBE2J2, MED13L, PELO, CLTC, KPNA2, CCT3, PCDHA8, SLC39A7, IGSF3, GADD45GIP1, FBP2, TAF6L, AGO1, INO80E, PLA2G5, SUB1,
LIN52, CYCS, ZZZ3, PIGB, H2AC4, IWS1, ANKLE2, SDE2, PPRC1, MZF1, PLA2G1B, MAP3K7CL, AP3B1, SCARF2, URGCP, CNOT3, FTL, DCTN6, HOXD10, GGT1, ARHGAP42, RALA, FBP1, NOL10, SSBP1,
EXO1, AMIGO1, MTFMT, DRC5, PWP1, RND2, APRT, SP3, TAF1D, STT3B, CYP4F2, ACP7, PSMD3, H2BC7, TXN, XRCC4, CLK2, ALG6, LPO, EXOSC9, CEP43, RPL23A, ZFP36, GTF3C2, COG5,
THAP7, SLC3A2, EIF2S2, LRRC59, MTO1, TMEM209, DDX47, CXADR, RNF121, DDB1, CDKN2AIP, NDUFB5, MRPL54, EBAG9, MED27, UBE2S, C19orf53, NELFE, OGDH, RBM22, SPNS1, SMARCD1, HSD11B1L, CLPS, POLR2F,
NAIF1, POLR2G, CMTR2, SPATS1, VAT1, KRTAP5-11, SNAPC5, RPS6, ATXN7L3, RXFP4, RFX5, RHOV, NR2C2, BRF2, NUFIP1, NOP9, THOC1, SIN3B, TCEA2, RPP40, YTHDF2, CFAP410, MRPL17, EIF3L, H2AC15,
SCFD1, RSPH1, WSB1, LDLR, AFG3L2, ZW10, FAM86B2, OSBP, TRPV2, WDR26, HSP90AB1, TPR, HIGD1B, FADS1, KMT5B, SRBD1, C21orf58, GMFG, CCDC86, SSB, TMEM151A, COX15, NDUFS3, DENR, GMPS,
LRPPRC, STARD4, FBXL19, PTAR1, LINC03124, SCUBE1, GPR61, SRM, CRKL, ACTRT3, PCSK9, OR4F4, AGPAT2, UQCRFS1, BRMS1, CALM3, SEMA4F, PRDX2, ARHGAP11A, KHDRBS1, SIRT4, RRAGC, DLX3, RPS19BP1, NKX6-1,
MTRNR2L2, TAMALIN, NUBP2, HGS, RASSF3, MARS1, HELZ, PEX13, SYBU, PSMA2, SMN2, MRPS12, NSA2, ABR, OR4F16, NUDCD3, FN1, MYO1E, PLXNA4, CYFIP1, CENPN

Cells: TC-32 (Ewing's Sarcoma Cell Line)
Setup: Timecourse, 21 Days
Phenotype: cell proliferation
